Organism: Homo sapiens
Source: Enrichr library RNAseq Automatic GEO Signatures Human
Set type: genes differentially expressed between conditions of a GEO RNA-seq study

Up-regulated or higher (250):
ABCC2, ABLIM3, ACAA1, ACP5, ACSL5, ACTA2, ADAM19, ADAMTS1, ADAMTS17, ADAMTS4, ADGRE1, ADPGK, AKR1C1, AKR1C3, ALG5, ANXA2, ANXA6, ARF4, ARHGDIB, ARHGEF39, ARL2BP, ATP5MC1, ATP6V0A4, ATP6V1B2, ATP6V1F,
AXL, B2M, BAMBI, BEX1, BIRC5, BOD1, BRPF3, BSCL2, BTF3L4, C6orf47, CD24, CD68, CD82, CDC25A, CDC25C, CDK2, CENPM, CENPW, CES1, CES1P1, CES1P2, CHMP7, CIB1, CLDN1, CLTB,
COL17A1, COL27A1, COL4A1, COL6A3, COMMD4, COTL1, COX6A1, COX7A2, COX7A2L, CPEB1, CPNE5, CPVL, CTSL, CXCL14, DAD1, DAP, DDIT3, DGCR6L, DPEP1, DRC9, DUSP10, DUSP3, DUSP5, DYSF, ECM1,
EEF1B2, ELP6, EMP3, ENG, EPG5, FGF1, FICD, FKBP1A, FUCA2, FZD2, GADD45A, GADD45B, GBA1, GLMP, GNPDA1, GPNMB, GPRASP2, GRN, GSS, GSTO1, H2AC6, H2AZ1, H2BC12, HCCS, HEXB,
HKDC1, HLA-A, HLA-B, HLA-C, HMGCL, HRH1, HSD17B14, HSPB8, ICAM1, IGFBP3, IL1A, IL20RB, IL32, IL4R, ITGA5, JAM2, JPT1, KCTD5, KDR, KRT81, LAMB1, LAYN, LCP1, LDHB, LPXN,
LRRK1, LTBP2, LTF, M6PR, MAPKAPK3, MARCHF4, MCAM, MEA1, METTL23, MGLL, MME, MMP1, MMP3, MRPL17, MRPL49, MRPL52, MRPS18B, MT1E, MTCH1, MYCT1, MYEOV, MYL6, MYLK, NANS, NDUFAF8,
NDUFB8, NDUFC2, NECAP2, NEDD4L, NEU1, NIP7, NMNAT1, NPC1, NRIP3, NT5E, OAS3, OCIAD2, PAAF1, PARK7, PEA15, PEAR1, PEX19, PGAP6, PHACTR1, PHF19, PHPT1, PLEKHB2, PLK2, PNP, POC1A,
PODXL, POU2F2, PPIF, PRR5L, PSENEN, PSMB4, PSMB8, PSME2, PTGR1, PYCR2, RAB29, RAB3IL1, RABL2B, RASGRF1, RBM15B, RELB, RNASEH2A, RNF5, ROBO4, RP11-613M10.8, RPA2, RPL41, RPL9P8, RPS17, RPS27,
RPS3A, RPSA, RPUSD4, RRAGC, RRAS, S1PR1, SACK1D, SAT1, SEMA4B, SEMA7A, SERP1, SF3B5, SH3BGR, SHC1, SIGLEC15, SLC25A20, SLC25A25, SLC35F2, SLC37A2, SLC67A1-AS, SP140, SPOCD1, STK10, STK40, STX3,
SYNE3, TAP1, TCTA, TGFBR2, THY1, TIE1, TM4SF1, TM4SF19, TMEM106C, TMEM132A, TMEM138, TMEM14C, TNFAIP3, TSPAN4, TUFT1, TXNIP, UBE2L6, UQCC2, UQCC5, UROD, VPS26C, ZDHHC12, ZNF530, ZNF622, ZWINT

Down-regulated or lower (250):
ABCA2, AC013264.1, ACACA, ADAMTS15, ADD2, ADGRL1, AGAP1, AGRN, AHNAK2, AK4, AKAP13, AKAP6, ALDH3A2, AMIGO2, AMOT, ANKRD17, APLP1, ARHGAP29, ARHGEF4, ARID5B, ARL4C, ASAP3, ATP9A, BAZ2B, BTBD9,
CA9, CAPS, CBX3, CCN2, CCND1, CDH4, CDON, CELSR2, CH17-431G21.1, CLASP1, COL12A1, COL14A1, COL18A1, CRYAB, CXXC5, CYB5R3, CYFIP2, DDIT4, DDR1, DENND2A, DKK1, DMTN, DNAJB12, DNAJC10, DNER,
DPYSL2, DPYSL3, DUXAP9, DYNC1H1, EFEMP1, EID1, ENAH, EPHA3, ERC1, ETV6, EXTL3, F2R, FADS2, FAF2, FAM20C, FASN, FEZ1, FGFR3, FGFRL1, FIBCD1, FLNA, FMNL2, FN1, FOXN3, FSTL3,
FTO, GALNT17, GDI1, GFAP, GGCX, GIGYF2, GLIS3, GPC1, GPM6B, GSE1, H1-0, HCFC1, HCN2, HDAC5, HEATR1, HEG1, HIP1, HK2, HMGCR, HMGCS1, HNRNPD, HNRNPU, HR, HSPD1, ID1,
ID2, ID3, IER5L, IGF1R, IGFBP7, IGSF3, IGSF8, IMPDH1, INSIG1, INSR, IRF2BP2, ITGA7, ITGB3, JUP, KCTD15, KIAA1549, KIF26B, KLF13, KLF7, KLHDC10, KMT2C, KMT2D, KMT2E, KRT80, LAMA4,
LIF, LIMCH1, LPCAT1, LRIG1, LRP8, LRRFIP1, LTBP3, LTBP4, LZTS1, MAP3K4, MAP4, MBD6, MEGF8, MEIS2, MGAT5B, MGP, MKI67, MSH6, MSMO1, MT-CO3, MT-CYB, MT-ND4, MT-ND4L, MTAP, MTRNR2L12,
MYADM, MYO18A, NACC2, NCOA1, NCOA6, NDRG1, NEFL, NES, NFIB, NFIX, NHSL3, NLGN2, NPIPB5, NPY1R, NTN1, P4HA1, PCDH20, PCDHGA9, PCDHGB2, PCED1B, PDE1C, PDGFB, PDGFD, PEG10, PFKFB3,
PHC2, PIM1, PIPOX, PKD1, PLEKHG1, PMEPA1, PPP1CB, PRRX1, PRSS12, PSIP1, PSMD1, PTGFRN, PTPRB, PTPRS, PTTG1IP, PYGB, RBFOX2, RCAN3, RCC2, RDX, RIMS3, RP11-61L23.2, RPS6KA2, SAMD11, SARM1,
SCARA3, SCD, SDC3, SEMA3C, SERINC5, SETD5, SH3PXD2B, SIRPA, SLC1A3, SLC22A23, SLC2A1, SLC4A7, SLIT3, SLITRK6, SMAD6, SMARCA2, SMC1A, SMG7, SOX12, SOX4, SPAG17, SPATS2L, SPEN, SYNE1, SYNE2,
SYNM, TAF1, TBC1D16, TCF3, TCF7L2, TENM2, TENM3, THRA, TKT, TMEM8B, TNFSF4, TTC28, TUBA1A, UBE2H, UNC5B, VAT1L, VEGFA, WASF3, YEATS2, ZMIZ1, ZNF395, ZNF423, ZNF469, ZNF608, ZWILCH

Set: Elevated Etv6 Aggressive Shorter GSE155052 1
Study: GSE155052
